# Lyme Bacterium Borrelia Burgdorferi GSE153261 1

Organism: Homo sapiens
Source: Enrichr library RNAseq Automatic GEO Signatures Human
Set type: genes differentially expressed between conditions of a GEO RNA-seq study

Up-regulated or higher (250):
A4GALT, AC006509.7, AC007192.4, ADAMTS15, ADAMTSL3, ADAR, ADH1B, ADM, AKR1C1, AKR1C3, ALG9, ALOX15B, AMPH, APOC1, APOE, APOL6, ASS1, ATOH8, BATF2, BCRP3, BEST1, BLOC1S5-TXNDC5, BST2, BTN3A1, C11orf96,
C1QTNF1, C1R, C1RL, C3, CA11, CA8, CAMK1G, CASP4, CCL13, CCL2, CCL3L3, CCL5, CCN5, CCR7, CCS, CD38, CDH23, CDKN1C, CEBPD, CFB, CH25H, CHST15, CHST2, CHST5, CHST7,
CIMAP1B, CITED4, CLEC3B, CMPK2, COL5A3, COLEC11, COXFA4L2, CPT1A, CPZ, CRLF1, CSF1, CTSL, CTSS, CXCL1, CXCL2, CXCL3, CXCL5, CXCL6, CXCL8, CYGB, CYP26B1, CYP4A11, CYP4X1, DACT2, DDIT4,
DEPP1, DHX58, DKKL1, DTX3L, EBF4, EFNA1, ELANE, ENPP2, EOMES, EPSTI1, FAIM2, FAM89A, FMOD, FNDC5, G0S2, GAS1, GBP2, GGT5, GIPR, GLP2R, GMPR, GNG11, GNGT2, GRK5, H2AC19,
HELZ2, HERC5, HERC6, HES4, HSD11B1, HSPA2, ID1, ID3, IDO1, IFI27, IFI35, IFI44, IFI44L, IFI6, IFIH1, IFIT1, IFIT2, IFIT3, IFITM1, IFITM2, IFITM3, IGFBP3, IGFBP4, IGFBP5, INKA2,
INMT, IRF7, IRF9, ISG15, ISG20, ISYNA1, ITGAX, ITM2C, JAK3, KAZALD1, KCNE4, KCNG2, KCNJ8, KLLN, LRG1, LZTS1, MARCKSL1, MINDY4, MPZ, MPZL1, MRGPRF, MX1, MX2, NBL1, NDN,
NFKBIA, NGEF, NGF, NPM2, NQO1, NR1H3, NR1H4, NSFP1, OAS1, OAS2, OAS3, OASL, OLFM2, PAMR1, PAQR5, PARP9, PC, PCED1A, PDE4B, PDGFRL, PDK4, PDLIM1, PF4V1, PHYHD1, PISD,
PLAAT4, PLAC9, PLEKHA2, PLEKHA4, PLEKHG3, PLPP1, PLPP3, PLSCR1, PLTP, PPP1R1B, PRKCH, RAB20, RAB24, RAB37, RASGRP2, RASL10B, RGMA, RIGI, RIPOR3, RNF213, ROR2, RP11-113I24.1, RP11-820K3.2, RPS3A, RSAD2,
RTP4, SAMD11, SAMHD1, SECTM1, SELENBP1, SERPINA3, SHFL, SLC1A3, SLC25A18, SLC2A12, SMOC1, SMOX, SMTNL2, SOCS3, SOD2, SP110, SPOCK2, SSBP2, SSTR2, STAT1, STAT2, STAT3, STAT4, SULT1A4, SUSD6,
TBX2, TCF21, TGFB3, TGFBI, THEMIS2, THOC6, TLE2, TMEM140, TNFRSF1B, TNFSF10, TRIM21, TRIM22, TRIM25, TRIM5, TRIM69, TXNIP, UBE2L6, UNC93B1, USP18, VAMP5, VNN2, VWCE, XAF1, ZNFX1, ZP1

Down-regulated or lower (250):
AC004231.7 AC093724.2 ACAT2 ADCY7 AHNAK2 AK6 AL513122.1 ALG1L2 ALPK3 AMIGO2 ANGPTL4 ANKRD1 ANOS1 ANXA1 ARL4C ARL5A ARPP21 ASAP2 ASPN ATP1B1 ATP2B4 B3GALT2 B3GNT5 BEND7 BHLHE40
BIRC3 BLK C12orf75 C6orf58 CAPN2 CAPZA2 CAV1 CAV2 CCBE1 CCDC181 CCND1 CDH2 CDKN2B CENPQ CEP162 CEP250 CFL2 CH507-42P11.8 CHD5 CHRNA1 CIBAR1 CLCN4 CLDN14 CLN8 COL13A1
COL4A1 COMMD8 COPS2 CRHBP CSPG4 CTD-3214H19.4 CYCS DCBLD1 DCSTAMP DEK DHFRP1 DIRAS3 DKK1 DNAJB4 DNTTIP2 DYNC2LI1 DYNLT3 DYSF E2F7 EDN1 EEF1E1 EIF3E EMP1 ETFRF1 FGF1
FGF5 FLT1 FN1 FRMD4A FRMD5 FST FZD8 GALNT12 GCSH GEM GLIPR1 GMFB GNPDA2 GPR39 GREM1 H4C5 HAT1 HHIP HMGA1 HSPA4L HSPG2 HTR7 INSIG1 IRS2 ITGB8
ITGBL1 ITPRIPL2 KBTBD8 KCNMA1 KCNN4 KIAA1549L KIAA1671 KLF4 KLHL38 KRT15 LACC1 LAMA3 LAMA5 LARP7 LCA5 LEPR LMO7 LPIN1 LRP8 LRRC49 LTBP2 LUZP1 LXN MAGI1 MAMDC2
MAP3K7CL MAPK13 MARCHF4 MARCKS MEX3B MICU2 MMP1 MSANTD3 MTCL1 MTSS1 MYLK MYO1D MYO1E MYOZ2 MYPN NAV2 NEK7 NES NEXN NFE2L3 NOL4L NOS1 NPC1 NPIPA2 NRG3
NTM NTN4 NTSR1 NXT2 OPCML OSBPL10 PALLD PALM2AKAP2 PAPPA2 PCDH10 PCDH7 PDCD10 PDGFC PIERCE2 PITPNM3 PLA2G3 PLAT PLCH2 PLXNA2 PODXL PRNP PTPRB PTPRR RGPD6 RGS5
RIN2 RNF11 RP11-108K14.8 RP11-305M3.2 RP11-382A20.3 RP11-474G23.1 RP11-77K12.7 RPL7P23 RPLP0P2 RSKR RUMY3 SCD SCHIP1 SCN8A SCOC SEPTIN7 SERPIND1 SERPINE1 SERTAD4 SFR1 SH2B3 SIGLEC15 SIK1 SLC20A1 SLC20A2
SLC36A1 SLC6A6 SLC7A5 SMC6 SMTN SMURF2 SORT1 SOX9 SPDYE2 SPOCD1 SPOCK1 SQLE SRP9 ST6GAL2 STK38L STXBP3 SUB1 SVIP SYNJ2 TAGAP TBC1D1 TFEC THSD4 TM4SF19 TM6SF1
TMEM150C TMEM200A TMEM236 TMEM267 TNFRSF10D TPD52L1 TRBC2 TRIM23 TSHZ3 TWF1 TXNDC9 UQCRB USP16 VBP1 VCL VEGFC VRK2 WNT5B XRCC4 ZDHHC2 ZDHHC20 ZFHX3 ZNF704 ZNF761 ZNF827

Study: GSE153261
